Organism: Homo sapiens
Source: Harmonizome dataset Tahoe Therapeutics Tahoe 100M Perturbation Atlas
Set type: drug perturbation
Association: gene-drug perturbation associations by differential expression of gene following drug perturbation
Measurement: gene expression by RNA-seq

Increased expression (100):
- EEF2 (eukaryotic translation elongation factor 2)
- RPS12 (ribosomal protein S12)
- GDA (guanine deaminase)
- FMNL2 (formin like 2)
- RPS2 (ribosomal protein S2)
- CD55 (CD55 molecule (Cromer blood group))
- SPOCK1 (SPARC (osteonectin), cwcv and kazal like domains proteoglycan 1)
- PDLIM5 (PDZ and LIM domain 5)
- SQSTM1 (sequestosome 1)
- EIF3A (eukaryotic translation initiation factor 3 subunit A)
- FNDC3A (fibronectin type III domain containing 3A)
- HERC4 (HECT and RLD domain containing E3 ubiquitin protein ligase 4)
- DCBLD2 (discoidin, CUB and LCCL domain containing 2)
- ZEB2 (zinc finger E-box binding homeobox 2)
- SPTBN1 (spectrin beta, non-erythrocytic 1)
- RPL3 (ribosomal protein L3)
- TFPI (tissue factor pathway inhibitor)
- CD109 (CD109 molecule)
- AKAP13 (A-kinase anchoring protein 13)
- RPS3 (ribosomal protein S3)
- NTN4 (netrin 4)
- DYNC1H1 (dynein cytoplasmic 1 heavy chain 1)
- JMJD1C (jumonji domain containing 1C)
- HSPA8 (heat shock protein family A (Hsp70) member 8)
- TPM3 (tropomyosin 3)
- AKAP9 (A-kinase anchoring protein 9)
- ARIH1 (ariadne RBR E3 ubiquitin protein ligase 1)
- FTH1 (ferritin heavy chain 1)
- RPS8 (ribosomal protein S8)
- STC1 (stanniocalcin 1)
- SRGAP1 (SLIT-ROBO Rho GTPase activating protein 1)
- RACK1 (receptor for activated C kinase 1)
- CTSL (cathepsin L)
- CDH11 (cadherin 11)
- SAMD4A (sterile alpha motif domain containing 4A)
- RPS27 (ribosomal protein S27)
- CD44 (CD44 molecule (IN blood group))
- PCBP2 (poly(rC) binding protein 2)
- SMAD2 (SMAD family member 2)
- TGFBR1 (transforming growth factor beta receptor 1)
- LAMC1 (laminin subunit gamma 1)
- EEF1A1 (eukaryotic translation elongation factor 1 alpha 1)
- MACF1 (microtubule actin crosslinking factor 1)
- ANXA5 (annexin A5)
- MCL1 (MCL1 apoptosis regulator, BCL2 family member)
- ESM1 (endothelial cell specific molecule 1)
- BPTF (bromodomain PHD finger transcription factor)
- AKAP12 (A-kinase anchoring protein 12)
- BMP6 (bone morphogenetic protein 6)
- AHNAK2 (AHNAK nucleoprotein 2)
- GOLGB1 (golgin B1)
- VMP1 (vacuole membrane protein 1)
- DNAJC5 (DnaJ heat shock protein family (Hsp40) member C5)
- DOCK4 (dedicator of cytokinesis 4)
- RABGEF1 (RAB guanine nucleotide exchange factor 1)
- RPS7 (ribosomal protein S7)
- SMOC1 (SPARC related modular calcium binding 1)
- PHLDB2 (pleckstrin homology like domain family B member 2)
- RPS17 (ribosomal protein S17)
- ZFYVE16 (zinc finger FYVE-type containing 16)
- HUWE1 (HECT, UBA and WWE domain containing E3 ubiquitin protein ligase 1)
- ATP2B1 (ATPase plasma membrane Ca2+ transporting 1)
- COPA (coat protein complex I subunit alpha)
- SLK (STE20 like kinase)
- KYNU (kynureninase)
- RPS18 (ribosomal protein S18)
- HADHA (hydroxyacyl-CoA dehydrogenase trifunctional multienzyme complex subunit alpha)
- MFSD12 (major facilitator superfamily domain containing 12)
- EIF4B (eukaryotic translation initiation factor 4B)
- PPP1R15A (protein phosphatase 1 regulatory subunit 15A)
- ZSWIM6 (zinc finger SWIM-type containing 6)
- CUL4A (cullin 4A)
- ABL2 (ABL proto-oncogene 2, non-receptor tyrosine kinase)
- RAPH1 (Ras association (RalGDS/AF-6) and pleckstrin homology domains 1)
- NFAT5 (nuclear factor of activated T cells 5)
- FNBP4 (formin binding protein 4)
- SLC7A11 (solute carrier family 7 member 11)
- GPATCH2L (G-patch domain containing 2 like)
- DSPP (dentin sialophosphoprotein)
- DST (dystonin)
- CSNK1A1 (casein kinase 1 alpha 1)
- KTN1 (kinectin 1)
- ZEB1 (zinc finger E-box binding homeobox 1)
- OS9 (OS9 endoplasmic reticulum lectin)
- TMED2 (transmembrane p24 trafficking protein 2)
- RPL14 (ribosomal protein L14)
- LITAF (lipopolysaccharide induced TNF factor)
- SEPTIN9 (septin 9)
- LMO7 (LIM domain 7)
- ENAH (ENAH actin regulator)
- SPIRE1 (spire type actin nucleation factor 1)
- APP (amyloid beta precursor protein)
- ARHGEF2 (Rho/Rac guanine nucleotide exchange factor 2)
- FNIP1 (folliculin interacting protein 1)
- WDR43 (WD repeat domain 43)
- RPL4 (ribosomal protein L4)
- HSP90AB1 (heat shock protein 90 alpha family class B member 1)
- RAB3B (RAB3B, member RAS oncogene family)
- PPFIBP1 (PPFIB scaffold protein 1)
- RAI14 (retinoic acid induced 14)

Decreased expression (100):
GAPDH, PDE4D, TMSB10, PTMA, HSPA5, EFNA5, RPLP1, FN1, NAMPT, HSP90B1, NUCKS1, ZC3HAV1, HSP90AA1, PDE10A, GNAS, FTL, CYP1B1, SRGN, RPL35A, PGK1, MYOF, COL5A2, EIF4A1, RGS2, PTGR1,
S100A6, HSPD1, LIMCH1, PRELID2, SLC2A3, TFPI2, RPS21, BASP1, SERPINE2, DPP10, RPS19, AGAP1, TXNRD1, LMNA, MT2A, SLC25A5, TGFBI, KPNB1, S100A10, ATP1B3, ASPH, LOC112694756, NRCAM, SEMA3A, RPS6,
AKR1C1, CANX, RPL19, ATP5F1E, RPLP0, OGA, NALF1, NCOA7, RPS23, HLA-A, RPS24, HNRNPA2B1, PALLD, IER3, CXCL8, PFN1, WARS1, RRBP1, PKM, PDGFA, PRDX1, GPRC5A, MT1X, DDIT4, ATP5F1B,
SLF1, RBMS3, KMT2C, VDAC1, PNISR, TUBA1B, PDE3A, NQO1, SLC39A8, RPLP2, RPS28, CALM1, GSTP1, HNRNPH1, PRKN, TMSB4X, CDK6, TOP2A, LDHA, AGFG1, MFF, PJA2, HLA-B, CNOT2, ISG15

Gene list: 4EGI-1_NCI-H460
4EGI-1 perturbation in NCI-H460 cell line (Tahoe Therapeutics)
